Set: BRD-K70792160_Akt inhibitor X_SW948_6.0_h_24.0_um
Species: Homo sapiens
Database: Harmonizome dataset LINCS L1000 CMAP Signatures of Differentially Expressed Genes for Small Molecules
Set type: small molecule perturbation
Association: gene-small molecule associations by differential expression of gene following small molecule perturbation
Measurement: gene expression by L1000 assay

Increased expression (83):
- 1060P11.3
- A2M (alpha-2-macroglobulin)
- ARID5B (AT-rich interaction domain 5B)
- BCL11A (BCL11 transcription factor A)
- BEX4 (brain expressed X-linked 4)
- BLNK (B cell linker)
- BTG3 (BTG anti-proliferation factor 3)
- CALM3 (calmodulin 3)
- CCND2 (cyclin D2)
- CD9 (CD9 molecule)
- CIAO3 (cytosolic iron-sulfur assembly component 3)
- COL15A1 (collagen type XV alpha 1 chain)
- COL5A2 (collagen type V alpha 2 chain)
- COLEC12 (collectin subfamily member 12)
- CPE (carboxypeptidase E)
- CRKL (CRK like proto-oncogene, adaptor protein)
- CXADR (CXADR cell adhesion molecule)
- DAB2 (DAB adaptor protein 2)
- DHRS3 (dehydrogenase/reductase 3)
- F11R (F11 receptor)
- F13A1 (coagulation factor XIII A chain)
- FARP1 (FERM, ARH/RhoGEF and pleckstrin domain protein 1)
- FGFR3 (fibroblast growth factor receptor 3)
- FHL1 (four and a half LIM domains 1)
- GDF15 (growth differentiation factor 15)
- GLUL (glutamate-ammonia ligase)
- GPNMB (glycoprotein nmb)
- HHEX (hematopoietically expressed homeobox)
- IGFBP5 (insulin like growth factor binding protein 5)
- IGFBP7 (insulin like growth factor binding protein 7)
- IL13RA1 (interleukin 13 receptor subunit alpha 1)
- IL1R1 (interleukin 1 receptor type 1)
- IPO13 (importin 13)
- IQGAP1 (IQ motif containing GTPase activating protein 1)
- LGALS1 (galectin 1)
- LMO3 (LIM domain only 3)
- MAN1A1 (mannosidase alpha class 1A member 1)
- MAP3K7CL (MAP3K7 C-terminal like)
- MKNK1 (MAPK interacting serine/threonine kinase 1)
- MME (membrane metalloendopeptidase)
- MMP12 (matrix metallopeptidase 12)
- MMP9 (matrix metallopeptidase 9)
- MSMB (microseminoprotein beta)
- MXRA5 (matrix remodeling associated 5)
- NIBAN1 (niban apoptosis regulator 1)
- NPRL2 (NPR2 like, GATOR1 complex subunit)
- NRGN (neurogranin)
- NUPR1 (nuclear protein 1, transcriptional regulator)
- NUSAP1 (nucleolar and spindle associated protein 1)
- PCK1 (phosphoenolpyruvate carboxykinase 1)
- PCSK1 (proprotein convertase subtilisin/kexin type 1)
- PGGHG (protein-glucosylgalactosylhydroxylysine glucosidase)
- PHKG2 (phosphorylase kinase catalytic subunit gamma 2)
- PLPPR4 (phospholipid phosphatase related 4)
- POLR2K (RNA polymerase II, I and III subunit K)
- POSTN (periostin)
- PTPRF (protein tyrosine phosphatase receptor type F)
- QPCT (glutaminyl-peptide cyclotransferase)
- RAB13 (RAB13, member RAS oncogene family)
- RAB25 (RAB25, member RAS oncogene family)
- RAB31 (RAB31, member RAS oncogene family)
- RNASE6 (ribonuclease A family member 6)
- ROGDI (rogdi atypical leucine zipper)
- SDC2 (syndecan 2)
- SERPINA1 (serpin family A member 1)
- SERPINF1 (serpin family F member 1)
- SFTPA2 (surfactant protein A2)
- SGK1 (serum/glucocorticoid regulated kinase 1)
- SHC1 (SHC adaptor protein 1)
- SLC24A3 (solute carrier family 24 member 3)
- SLC27A3 (solute carrier family 27 member 3)
- SNAP29 (synaptosome associated protein 29)
- SOCS2 (suppressor of cytokine signaling 2)
- SULF1 (sulfatase 1)
- THBS2 (thrombospondin 2)
- THY1 (Thy-1 cell surface antigen)
- TIMP1 (TIMP metallopeptidase inhibitor 1)
- TMEM158 (transmembrane protein 158)
- TPBG (trophoblast glycoprotein)
- TUSC3 (tumor suppressor candidate 3)
- UBE2L6 (ubiquitin conjugating enzyme E2 L6)
- VEGFA (vascular endothelial growth factor A)
- XIST (X inactive specific transcript)

Decreased expression (59):
- ABLIM1 (actin binding LIM protein 1)
- ACLY (ATP citrate lyase)
- AK1 (adenylate kinase 1)
- ALDH1A1 (aldehyde dehydrogenase 1 family member A1)
- ANK3 (ankyrin 3)
- ATP1B1 (ATPase Na+/K+ transporting subunit beta 1)
- BTBD3 (BTB domain containing 3)
- CARMIL1 (capping protein regulator and myosin 1 linker 1)
- CD24 (CD24 molecule)
- CD59 (CD59 molecule (CD59 blood group))
- CDC20 (cell division cycle 20)
- COCH (cochlin)
- CSE1L (chromosome segregation 1 like)
- EDF1 (endothelial differentiation related factor 1)
- EIF5A (eukaryotic translation initiation factor 5A)
- FABP5 (fatty acid binding protein 5)
- FOLR1 (folate receptor alpha)
- GRSF1 (G-rich RNA sequence binding factor 1)
- HNRNPD (heterogeneous nuclear ribonucleoprotein D)
- HTATIP2 (HIV-1 Tat interactive protein 2)
- JPT1 (Jupiter microtubule associated homolog 1)
- KAZN (kazrin, periplakin interacting protein)
- LGALS3BP (galectin 3 binding protein)
- MALL (mal, T cell differentiation protein like)
- MARCKS (myristoylated alanine rich protein kinase C substrate)
- MARCKSL1 (MARCKS like 1)
- MCOLN1 (mucolipin TRP cation channel 1)
- ME1 (malic enzyme 1)
- NETO2 (neuropilin and tolloid like 2)
- NOLC1 (nucleolar and coiled-body phosphoprotein 1)
- NRCAM (neuronal cell adhesion molecule)
- NUP98 (nucleoporin 98 and 96 precursor)
- NUTF2 (nuclear transport factor 2)
- PAICS (phosphoribosylaminoimidazole carboxylase and phosphoribosylaminoimidazolesuccinocarboxamide synthase)
- PLAAT3 (phospholipase A and acyltransferase 3)
- PLK2 (polo like kinase 2)
- PPA1 (inorganic pyrophosphatase 1)
- PRMT1 (protein arginine methyltransferase 1)
- PROM1 (prominin 1)
- RAE1 (ribonucleic acid export 1)
- RBMS1 (RNA binding motif single stranded interacting protein 1)
- RBP1 (retinol binding protein 1)
- RFK (riboflavin kinase)
- RPL22 (ribosomal protein L22)
- RPL27A (ribosomal protein L27a)
- RPL38 (ribosomal protein L38)
- RPN2 (ribophorin II)
- RPS11 (ribosomal protein S11)
- SACS (sacsin molecular chaperone)
- SEMA4D (semaphorin 4D)
- SET (SET nuclear proto-oncogene)
- SLPI (secretory leukocyte peptidase inhibitor)
- SRPX (sushi repeat containing protein X-linked)
- TGFBR2 (transforming growth factor beta receptor 2)
- TM4SF1 (transmembrane 4 L six family member 1)
- TOMM34 (translocase of outer mitochondrial membrane 34)
- TSPAN8 (tetraspanin 8)
- UBE2S (ubiquitin conjugating enzyme E2 S)
- YWHAE (tyrosine 3-monooxygenase/tryptophan 5-monooxygenase activation protein epsilon)
